Gene set: BRD-K29395450_PIK-93_HA1E_24_h_10_um
Species: Homo sapiens
Database: Harmonizome dataset LINCS L1000 CMAP Signatures of Differentially Expressed Genes for Small Molecules
Set type: small molecule perturbation
Association: gene-small molecule associations by differential expression of gene following small molecule perturbation
Measurement: gene expression by L1000 assay

Increased expression (100):
- 1060P11.3
- ABCA1 (ATP binding cassette subfamily A member 1)
- ABCA8 (ATP binding cassette subfamily A member 8)
- ABCC3 (ATP binding cassette subfamily C member 3)
- AGR2 (anterior gradient 2, protein disulphide isomerase family member)
- AHNAK2 (AHNAK nucleoprotein 2)
- ALDH3A2 (aldehyde dehydrogenase 3 family member A2)
- AMIGO2 (adhesion molecule with Ig like domain 2)
- ANGPT1 (angiopoietin 1)
- ANK3 (ankyrin 3)
- ANKRD36B (ankyrin repeat domain 36B)
- ATP9A (ATPase phospholipid transporting 9A)
- BANK1 (B cell scaffold protein with ankyrin repeats 1)
- BCL3 (BCL3 transcription coactivator)
- CAMK2N1 (calcium/calmodulin dependent protein kinase II inhibitor 1)
- CD44 (CD44 molecule (IN blood group))
- CD55 (CD55 molecule (Cromer blood group))
- CDH17 (cadherin 17)
- CDK19 (cyclin dependent kinase 19)
- CDKN1A (cyclin dependent kinase inhibitor 1A)
- CDKN1B (cyclin dependent kinase inhibitor 1B)
- CEACAM5 (CEA cell adhesion molecule 5)
- CEACAM6 (CEA cell adhesion molecule 6)
- CHEK2 (checkpoint kinase 2)
- CITED2 (Cbp/p300 interacting transactivator with ED-rich tail 2)
- CLDN10 (claudin 10)
- CNPY3 (canopy FGF signaling regulator 3)
- COL5A2 (collagen type V alpha 2 chain)
- CRISP3 (cysteine rich secretory protein 3)
- CROCCP2 (CROCC pseudogene 2)
- CST1 (cystatin SN)
- CYP4B1 (cytochrome P450 family 4 subfamily B member 1)
- CYTH1 (cytohesin 1)
- DGKA (diacylglycerol kinase alpha)
- DHRS3 (dehydrogenase/reductase 3)
- DKK1 (dickkopf Wnt signaling pathway inhibitor 1)
- DPYSL2 (dihydropyrimidinase like 2)
- DUSP6 (dual specificity phosphatase 6)
- EDEM1 (ER degradation enhancing alpha-mannosidase like protein 1)
- EFEMP1 (EGF-like fibulin extracellular matrix protein 1)
- ETV1 (ETS variant transcription factor 1)
- EVL (Enah/Vasp-like)
- FBLN1 (fibulin 1)
- FBN2 (fibrillin 2)
- FOXO4 (forkhead box O4)
- GAA (alpha glucosidase)
- GABARAPL1 (GABA type A receptor associated protein like 1)
- GADD45B (growth arrest and DNA damage inducible beta)
- GJA1 (gap junction protein alpha 1)
- GPX4 (glutathione peroxidase 4)
- HOXA5 (homeobox A5)
- HSD17B11 (hydroxysteroid 17-beta dehydrogenase 11)
- HSD17B2 (hydroxysteroid 17-beta dehydrogenase 2)
- IDO1 (indoleamine 2,3-dioxygenase 1)
- IFITM1 (interferon induced transmembrane protein 1)
- IRS2 (insulin receptor substrate 2)
- ITGB5 (integrin subunit beta 5)
- KCNN4 (potassium calcium-activated channel subfamily N member 4)
- KHDC4 (KH domain containing 4, pre-mRNA splicing factor)
- KYNU (kynureninase)
- LAMA3 (laminin subunit alpha 3)
- LETMD1 (LETM1 domain containing 1)
- LIMCH1 (LIM and calponin homology domains 1)
- MAP3K5 (mitogen-activated protein kinase kinase kinase 5)
- MAP4K4 (mitogen-activated protein kinase kinase kinase kinase 4)
- MAP7 (microtubule associated protein 7)
- MARCKS (myristoylated alanine rich protein kinase C substrate)
- MCUR1 (mitochondrial calcium uniporter regulator 1)
- MLPH (melanophilin)
- MMP2 (matrix metallopeptidase 2)
- MUC5B (mucin 5B, oligomeric mucus/gel-forming)
- N4BP2L1 (NEDD4 binding protein 2 like 1)
- N4BP2L2 (NEDD4 binding protein 2 like 2)
- NGRN (neugrin, neurite outgrowth associated)
- NOP53 (NOP53 ribosome biogenesis factor)
- NTS (neurotensin)
- PDE4DIP (phosphodiesterase 4D interacting protein)
- PLPP2 (phospholipid phosphatase 2)
- PNISR (PNN interacting serine and arginine rich protein)
- PPP3CA (protein phosphatase 3 catalytic subunit alpha)
- RPS6KA5 (ribosomal protein S6 kinase A5)
- RSRP1 (arginine and serine rich protein 1)
- SEPTIN10 (septin 10)
- SFTPA2 (surfactant protein A2)
- SKAP2 (src kinase associated phosphoprotein 2)
- SNHG32 (small nucleolar RNA host gene 32)
- SPATA20 (spermatogenesis associated 20)
- SPRY2 (sprouty RTK signaling antagonist 2)
- SRSF6 (serine and arginine rich splicing factor 6)
- SRSF7 (serine and arginine rich splicing factor 7)
- ST6GALNAC2 (ST6 N-acetylgalactosaminide alpha-2,6-sialyltransferase 2)
- STX1A (syntaxin 1A)
- TBC1D8 (TBC1 domain family member 8)
- TCIM (transcriptional and immune response regulator)
- TFPI (tissue factor pathway inhibitor)
- TGIF1 (TGFB induced factor homeobox 1)
- TMSB15A (thymosin beta 15A)
- TOB1 (transducer of ERBB2, 1)
- YBX3 (Y-box binding protein 3)
- ZNF586 (zinc finger protein 586)

Decreased expression (89):
ABAT, ACAT2, AGT, AK4, ALB, ALDH1A2, ALDOC, BCHE, BHMT2, BNIP3, CCDC86, CCL2, CD47, CD74, CFLAR, CLIC4, CXCL6, CXCL8, DDIT4, DHCR24, DHCR7, DLK1, EEF1A2, ENO1, ETS1,
F12, FABP7, FADS1, FADS2, FGL2, FHL1, FKBP14, GBP1, GUCY1A1, GYG1, HLA-DRB1, HMGCS1, HYOU1, ICAM1, IGFBP3, IGFBP5, IL32, INSIG1, KANK1, KCNJ16, KHDRBS3, KRT14, LOC100505650, MAOB, MATN2,
MCAM, ME2, MMP10, MMP7, MSMO1, NAT8, NFKBIA, NPTX2, NR2F2, NRIP1, NTRK2, OLFM4, ORM1, P4HA1, P4HA2, PALLD, PCCB, PDE8B, PDLIM4, PDXK, PELI1, PGAM1, PGM1, PLOD2, PSMD12,
QPRT, RBP1, SCARB1, SCD, SLC39A14, SOD2, SORBS2, SORD, SPON2, SQLE, STK17A, TNFAIP3, TNFAIP6, WT1
